Organism: Homo sapiens
Source: ChEA3 benchmark signatures
Content: genes that change after knockdown of a transcription factor in a lymphoblastoid line

Genes (600):
ABCA6, ABCB7, ABHD8, ACD, ACLY, ACSS2, ACTR1B, ACYP2, ADAP2, AGA, AIG1, AKTIP, ALDH9A1, ALG10B, ALG6, AMFR, ANAPC4, ANG, ANKRD10, ANKRD12, ANO10, ANO6, AP2M1, APEX1, APPBP2,
ARFGAP2, ARHGAP19, ARHGDIA, ARL8B, ASS1, ATOSB, ATP5PD, ATP6V0A1, ATP6V1D, ATXN7L3, AURKA, AVEN, AVPI1, AXIN1, BATF3, BAX, BCAT1, BCCIP, BCL2, BCL9, BIRC3, BLCAP, BLVRB, BMF, BMP2,
BSPRY, BST2, BTBD6, BTN2A2, C12orf76, C15orf61, C19orf12, C1orf52, C5orf24, C6orf136, C8orf58, CA2, CCDC167, CCDC24, CCDC28A, CCDC90B, CCL22, CCND1, CCNE1, CCNG1, CCNY, CCP110, CCR7, CCT5, CD27,
CD300A, CD74, CD83, CD99L2, CDC42EP4, CDCA8, CDKN2D, CEBPB, CEL, CENPE, CEP131, CEP135, CEP41, CHCHD10, CHCHD4, CIAO2A, CIDEB, CIITA, CISD2, CKB, CLC, CLDND1, CMBL, CMTM3, CMTM7,
CNN3, COPG2, COPS8, COQ3, CORO1B, COX20, COX6B1, CPNE1, CPXM1, CRIPAK, CRK, CRTAP, CRYM, CRYZ, CTBS, CTDSPL, CTNNBIP1, CTRL, CTSC, CTSZ, CUL5, CUTALP, CXCL10, CXCL8, CXCL9,
CXCR5, CYB561A3, CYB5R1, CYB5R2, CYB5R4, CYFIP1, CYTH1, DACT3, DCAF11, DCLRE1A, DCTN2, DENND2D, DHRS11, DHRS4-AS1, DHRS7, DIAPH1, DIPK2A, DNAJB2, DONSON, DRAP1, DSE, DSG2, DTX3, DUSP2, DUSP22,
DYRK2, ECHDC3, EDA2R, EDRF1, EEF1AKMT1, EEF1AKMT3, EI24, EIF4A3, EIF4EBP2, EIF4ENIF1, EIF4G2, ELMO1, ELOB, ELOVL6, EMP3, ENTPD1, EOLA2, ERI1, EVA1B, EVI5L, EXOC2, F12, F13A1, FADS1, FAM149A,
FAM20B, FAM216A, FAM217B, FAM30A, FAM3A, FAM50A, FCRLA, FHIP1B, FHL2, FHOD1, FKBP3, FLYWCH2, FN3KRP, FOCAD, FOXO4, FOXRED1, FSCN1, FUCA1, FUNDC1, FXYD5, GAL3ST4, GAMT, GCA, GDF15, GLO1,
GNGT2, GOLGA3, GPNMB, GPR137B, GPR15LG, GPX7, GRM8, GRPEL1, GSDMD, GSTO2, GSTP1, GUSBP4, GZMB, GZMH, H1-0, H1-2, H2AC6, H2AX, H2BC12, H3-3B, H4C8, HABP4, HACD1, HACD3, HARS2,
HCFC1, HDAC6, HDDC2, HEXIM2, HIBADH, HINFP, HIVEP1, HMBS, HNRNPDL, HOXB2, HOXC4, HRAS, HSPB1, HYAL3, ID2, IFNGR2, IFT74, IGBP1, IGFLR1, IKZF2, IKZF4, IL10RB, IL27RA, ILF2, INPP1,
INPP5E, INTS14, ITGA4, ITGB2, ITPRID2, IVD, JUN, JUP, KAT2B, KATNB1, KBTBD8, KCNMA1, KIAA1671, KIF2C, KLC1, KPNA3, LACTB, LAG3, LAPTM5, LARGE1, LAT2, LCMT1, LDLR, LEMD2, LGALS14,
LHPP, LIMA1, LIN7A, LINC00158, LMTK3, LNPK, LPAR2, LPAR5, LPGAT1, LRG1, LRRC26, LSM10, LTA, LTB, LYAR, LYPLA1, MAD2L1BP, MAD2L2, MAL, MAN1A2, MANBA, MAP3K2, MAPK3, MARCHF2, MARCHF7,
MARF1, MAST3, MBIP, MBNL2, MBOAT7, MDC1, MGLL, MGST1, MIR1228, MIR155HG, MIR22HG, MKI67, MMGT1, MMP7, MNT, MORF4L2, MPC1, MPZL1, MRPL15, MSRB2, MTHFD2L, MTMR4, MUM1, MYD88, MYO5A,
NAALADL1, NCBP1, NDUFA6, NEIL2, NEK6, NEUROG2, NFYA, NHLRC3, NME4, NME7, NMRK1, NOC3L, NPC2, NPLOC4, NQO1, NQO2, NR1H2, NRIP1, NSRP1, NSUN6, NT5E, NTPCR, NUDT14, NUDT22, NUFIP2,
NUP54, NUP62, ODAD3, OGDH, OTUD6B, PAPSS2, PAQR4, PARD6G, PARG, PARM1, PCDHGB6, PCNT, PDCL3, PDGFA, PDLIM1, PDLIM7, PEX11B, PGAP3, PGRMC1, PGRMC2, PHGDH, PHLDA3, PHLPP2, PI4KA, PIM1,
PIP5K1C, PIWIL4, PLA1A, PLAC8, PLPP3, PMM1, POGLUT3, POLDIP3, POLR1H, POLR2E, POMGNT1, PPIL3, PPM1M, PPP1R13B, PPP1R18, PPP2R3C, PPP3CB, PRAG1, PRKCB, PRKRA, PRMT2, PROSER1, PRXL2B, PTGER4, PTGES3L-AARSD1,
PTPN12, PUF60, PYCARD, PYM1, QPRT, QTMAN, RAB11FIP1, RAB23, RAB2B, RAB31, RAB40C, RABEPK, RABL2B, RAD54L, RAPGEF5, RARA, RBM47, RCBTB2, RCN2, RERE, REXO2, RFTN1, RHBDF2, RIMOC1, RIPOR1,
RNF103, RNF14, RNF141, RNF38, RNPEP, RO60, ROGDI, RPGR, RRP36, RYK, S100A10, S100A11, S100A4, S100A6, SAC3D1, SAR1A, SAT1, SCARB1, SDC1, SEM1, SEMA7A, SEPTIN2, SERF2, SERPINE2, SERPINH1,
SF3B2, SGSH, SH2B1, SH3GLB1, SH3GLB2, SKP2, SLC10A7, SLC16A6, SLC18B1, SLC1A5, SLC20A1, SLC25A44, SLC27A5, SLC30A7, SLC31A2, SLC35A3, SLC35A4, SLC35C1, SLC39A1, SLC41A3, SLC43A2, SLC66A3, SLC71A2, SLC75A1, SLC7A7,
SLC9A3-OT1, SLCO5A1, SMIM19, SNAPC2, SNCA, SNRPB, SNX11, SNX25, SP2, SP4, SPATA20, SPATA24, SPCS1, SPPL2A, SPRYD3, SQLE, STAM2, STAMBPL1, STAU2, STING1, STK36, STX2, SUPT4H1, SVBP, SYNGR2,
SYNJ1, SYPL1, SYT11, SZRD1, TAF6L, TAP2, TAPBPL, TARS1, TBXAS1, TCERG1, TCL1A, TGFBI, TGM2, TLNRD1, TM7SF3, TMC6, TMED3, TMED4, TMEM109, TMEM120A, TMEM164, TMEM167B, TMEM185B, TMEM205, TMEM243,
TMEM44, TMEM51, TMEM9, TMUB1, TNF, TNFRSF13C, TNFRSF14, TNFRSF17, TNFRSF21, TNFSF12, TNFSF4, TNIP1, TNIP3, TNPO1, TOB1, TOM1, TOMM22, TP53I3, TPCN2, TPK1, TPMT, TPRG1, TPRG1L, TRAF3IP2, TRAPPC1,
TRAPPC5, TRMT112, TSC1, TSC22D3, TSPAN17, TSPO, TTC5, TUBG1, TXNDC12, TXNDC9, TXNRD2, TYK2, TYROBP, UBA52, UBAP1, UBE2J1, UBE2L3, UBE2V1, UBE4B, UBTD1, UBXN1, UBXN4, UPF2, UQCC4, USP22,
USP3, VCPKMT, VEZF1, VPS25, VPS36, VPS37C, VPS52, VRK2, VWCE, WARS1, XCL1, YJU2B, ZBTB34, ZBTB46, ZKSCAN5, ZNF143, ZNF2, ZNF213, ZNF25, ZNF32, ZNF503, ZNF548, ZNF558, ZNF559, ZNF630

Experiment: SP1
